Gene set: Cdk8 Overexpression Effects Heart GSE97027 1
Species: Mus musculus
Database: Enrichr library RNAseq Automatic GEO Signatures Mouse
Study: GSE97027
Set type: genes differentially expressed between conditions of a GEO RNA-seq study

Up-regulated or higher (250):
1110002E22Rik Aagab Abat Abhd3 Abhd4 Abracl Acta1 Actn1 Akip1 Akr1a1 Aldh1b1 Aldh7a1 Alkbh6 Ankrd1 Ankrd45 Ano4 Arhgap1 Atp6v1c1 Atp8a2 AW011738 B3gnt5 Bambi Bend4 Bend6 Best3
Bex1 Bex3 Bhlhb9 Bik Btg3 Cacna1h Calhm5 Casp6 Ccdc136 Ccnd2 Cd81 Cdk8 Cdkl2 Cers6 Cfap36 Cfap43 Chd3 Cib1 Ckb Clic5 Cnn1 Col4a3 Col4a4 Cox19 Cyb5r3
Cyp4f17 Cyria Cystm1 Dact3 Dcaf5 Ddhd1 Ddr1 Dera Dpp3 Dpysl3 Dstn Dynll1 Eef1a1 Enah Epb41l3 Epdr1 Etv5 Evc2 Exoc4 Faap20 Fam216a Fbn2 Fbxo9 Fez2 Flnc
Fmn1 Fras1 Fstl4 Fzd2 Galk2 Gata4 GM10038 Gm14914 Gprasp1 Gprasp2 Gpx1 Gpx3 Gpx8 Grina Grk3 Gtf2b Gyg1 H2bc4 H2bc6 H3c15 Haus8 Hdac6 Hebp1 Hebp2 Hmgn3
Hsp90aa1 Hspa1a Hspa1b Hspa4l Hsph1 Htatip2 Iah1 Imp4 Inpp5j Insig1 Irx4 Itm2c Jpt1 Jsrp1 Kcnq5 Kdm5b Kif3a Klhdc7a Klhl6 Klre1 Krt80 Lamc2 Lgi2 Lhpp Limk2
Lrp11 Lta4h Maged1 Map1a Mbd6 Mboat2 Me2 Med10 Mfge8 Mfsd6 Mgat5b Micu1 Mlec Mr1 Mrps6 Mycbpap Myh7 Myl6 Myl9 Myo3b Ncam1 Nt5c2 Ntn1 Ormdl3 Otub2
Pabir2 Padi4 Pbx3 Pbxip1 Pcbd1 Pdk3 Pelo Pgam1 Phf24 Phkg2 Phlda3 Pip4k2c Plppr2 Pnck Ppa1 Ppm1e Pramel5 Prkag3 Prkcd Prmt2 Prps2 Ptpn13 Pwwp3b Rab40b Rasl10b
Rassf3 Rcan1 Resf1 Rfx8 Rhd Rhod Rimkla Rims2 Rorb Rragd Rtn4 Rtn4rl1 Scamp5 Scx Sdc4 Sergef Sesn2 Sfxn4 Slc16a6 Slc17a8 Slc19a2 Slc24a2 Slc38a1 Slc9a7 Snap91
Snx4 Snx7 Sorbs2 Sort1 Spg21 Spsb4 Sptbn5 Stbd1 Steap2 Stk38 Strbp Stxbp1 Syn2 Sypl2 Taf13 Tax1bp3 Tceal8 Tceal9 Tgfb2 Tlcd2 Tlk1 Tmem116 Tmem171 Tmem184c Tmem202
TMEM28 Tnfrsf23 Tnni1 Tnnt1 Tox3 Tpm2 Trim35 Tspan17 Tspan9 Tspyl5 Ttc39a Unc45b Upp1 Ush1c Wdr6 Wdr91 Wls Wtip Wwc2 Zbtb8os Zbtb9 Zdhhc2 Zfp346 Zfp462 Zfp641

Down-regulated or lower (250):
Asb14 Magix Mpnd P3h4 Naa10 Art3 Psap Acaa2 Ogdhl Eif3j1 Gstm7 Sdhb Lgi1 Atp5pb Gm31663 Ttc27 Plxnb1 Adra1a Mid1ip1 Stard13 Parm1 Fhl2 Phkg1 Dgat2 Fundc2
Khk Myoz2 Cpn2 Tpm1 Slc27a1 Slc39a14 Lifr Trabd2b 2310002L09Rik Mpst Adhfe1 Rnf150 Mrpl42 Strit1 Gal3st2c Mylk4 Pde4dip Macrod1 Cd36 Sh3rf2 Agpat2 Pxmp2 Lrrc14b Abcb8 Slc25a4
Kcnd2 Ttc12 Sbk1 Plscr5 Yipf7 Acsl1 Sec31b Tmem143 Fmc1 Tmem82 Atp5f1c Rbfox1 Fastk Tecr Mrpl23-ps1 Cenpf Ybx2 Plscr2 Ralgapa2 Asb15 Aqp4 Plin4 Gm3646 Card19 Pygb
Uxt Rxrg A930018M24Rik Pde1c Fam131a Grb14 Schip1 Apbb1 Kiz Rpl3l Chac1 Gpt RP23-220F20.2 Tango2 Etfdh Acyp2 Art1 Atp5mc3 Kcnj3 Pik3r1 Tnfaip8 Tsc22d1 Syt7 Lgals4 Eci1
Chchd3 Adamts7 Arhgap20 Acadm Synj2 Carnmt1 Ndufab1 Eef2k Idh3b Casq1 Phpt1 Sgca Ndufb6 Sorcs2 Ndufs7 Tfdp2 Grcc10 Zfp970 Fbxo31 Btnl9 Entpd6 Mettl22 Akap7 Rgs2 Clec3b
Arrdc2 Selenbp1 Fitm2 Asap3 Rom1 Agtpbp1 Tacc2 Tmem38a Csdc2 Tfpi Ipo13 Rhbdl3 Ank Kif28 Spata6l F13a1 Tmem164 Enho Tecrl Pm20d2 Slc25a11 Cox7a1 Txlnb Mgst3 Cmbl
Fitm1 Ndufc1 Crat Spop Hlf Tmx1 Slc4a3 Ttll1 Trim72 Tmed1 Klhl33 Mpc2 Acadvl Etfb Slc38a3 Trim7 Nipsnap2 Smco1 Fbxl22 Adamtsl4 Lpin1 Ablim1 Pkia Sorbs1 Mas1
Ttc32 Atp2a2 Mlf1 Fbp2 Slc25a34 Kcnk3 Fkbp3 Tesc Plin3 Tmod4 Tmem42 Rangrf Lrg1 Fgf16 Ptpn3 Dele1 Togaram2 Phyhd1 Fblim1 Dbh Mrps28 Mrps35 Rp1 Dysf Hhatl Rhobtb1
Stard3 Slc36a2 Chd6 Klhl38 Kcnn1 Hsdl2 Gm9821 Egflam Gm28035 Dnaaf3 Lgr6 Shld1 Slc25a20 Eno3 Hint3 Hadh Tcap Decr1 Plin5 Atp5mg Lpl Atp1a2 Ung Lamb3 Lama5
Limch1 Aarsd1 Ankrd63 Asb5 Ndufs4 Sdhc Lrrc15 Dipk1b Ggnbp1 Coq9 Ctf1 Clcn1 Slc44a2 Tnni3 Tcea3 Cmya5 Angpt1 Gpt2 Dnajc19 Ift81 Gm10053 Lrat Ech1 Sgo2a
